HSPB8
Homo sapiens, Harmonizome dataset CM4AI KOLF21J CRISPRi Gene Perturbation Atlas

heat shock 22kDa protein 8. The protein encoded by this gene belongs to the superfamily of small heat-shock proteins containing a conservative alpha-crystallin domain at the C-terminal part of the molecule. The expression of this gene in induced by estrogen in estrogen receptor-positive breast cancer cells, and this protein also functions as a chaperone in association with Bag3, a stimulator of macroautophagy. Thus, this gene appears to be involved in regulation of cell proliferation, apoptosis, and carcinogenesis, and mutations in this gene have been associated with different neuromuscular diseases, including Charcot-Marie-Tooth disease. [provided by RefSeq, Jul 2008] (NCBI Entrez Gene Database, 26353)

Set type: gene perturbation
Association: gene-gene perturbation associations by differential expression of gene A following perturbation of gene B
Measurement: gene expression by RNA-seq

Increased expression (320):
UPK3A, ANKRD33B, FOXI3, WFDC1, PRSS21, FBXO43, RGL4, ZNF608, CAPN9, SLC25A20, NME8, CASR, C5AR1, CLEC7A, ACOX2, FAM3B, LYST, SAP25, KRT222, SERPINE1, CHRNB4, ETFBKMT, MMP28, SPMIP2, XG,
C2orf80, CRH, CFAP107, CTCF, KIF1C-AS1, GRIN2C, OVCH1, RAPGEF3, COPZ2, PON1, SON, TMEM151A, CAPNS2, HES3, OC90, PARP3, CRB1, NPIPA2, DNAJC5B, SCG2, GPR55, SLC26A7, RXFP2, DUXB, SCN2B,
SPINK14, CD19, PLIN1, RSPH6A, NCMAP, GLYAT, F2, PGBDF, CA6, TRIM73, SDCBP, BRINP3, FAM221B, RPS6KA4, HBA1, SPNS2, ABCG4, STK3, PTGER4, KIAA0319, GPR22, SIRT4, ZBTB42, CA2, GRIA2,
TMEM100, RNF41, PAX6, SLC16A1, NOL6, ZNF324B, MUSK, ASPA, SNAP25, OSR2, SPMIP9, OR6F1, RAB35, RAB36, ARMCX5-GPRASP2, TUBA4B, KRABD3, MMD2, GDF6, PABPC1L2A, IL1R1, GK3, VCX3B, MTMR11, GTSF1,
C2orf72, UNC93A, ARC, DRC5, SPATA31H1, SMIM47, FAM240A, REELD1, CFAP73, TMEM225B, H4C13, ALKAL1, MINAR2, MARCHF10, CBLIF, ALPG, ATP5PB, RGS22, CLSTN1, EXOC3L4, TBX20, ZNF99, ARHGDIB, SLC22A14, NTRK2,
TMPRSS11A, RIT1, HMGCLL1, COL20A1, ABCC9, AGTR1, ZACN, ALK, EGFLAM, FPR1, LOC390937, OR2A5, INSRR, GZMM, UBXN6, OVOL3, NPIPB9, TMEM236, NR1I3, ARHGAP9, OLAH, TNFRSF19, DDX19B, PTPRC, CAPN11,
COX7A1, TIFAB, SLC44A4, PADI4, DNAJC28, RBM24, ACSM4, ANKRD13C, CALML6, EPHA5, SPEF2, MSR1, DHRS7B, CATIP, IL12A, ANKRD53, SYNGR4, THEM6, RTN4RL1, NAT16, RERGL, KCNJ10, ADGRD1, POTEF, DDX1,
GNG8, SP100, ABCA12, GPR50, CER1, RABGGTA, PCDHGA3, ZDHHC11B, TTC9B, PEBP4, NIPAL4, TDRD10, CALHM1, DGCR6, LCN1, TBC1D10C, ITGAM, ZNF703, CHI3L1, P2RX7, BMX, APOF, SPTBN5, LRRC45, TSNAXIP1,
CLIC5, SMAD9, WNT7A, RNF112, OLFML1, PPP1R3D, STOML1, TSNAX, NCK1, ZNF831, SPON2, CFAP54, FAM9C, PLA2G15, TEX29, SGCG, RNASEL, PCDHGA11, ITIH4, ACY3, TMEM200B, OXT, GALNTL5, GCNT3, RASSF6,
GOLGA8R, MRC1, SLC36A2, SP6, OR2B11, BTG4, PFKFB1, CYSRT1, HIGD1C, ICAM4, PSEN2, EFCAB13, MOB2, FOXG1, CLNK, AZU1, SLC38A9, IL33, SLC38A8, MSMP, GPRC5D, SYT1, ALDH1A1, ADAMTS18, C22orf31,
CLEC18B, TSSK1B, ADCY4, PACRG, ZNF320, SALL3, PTAFR, SORCS3, NUDT15, ASH2L, TRPC4, FAM13B, ARFGEF1, DNAJC27, RAB11FIP2, SLF2, SDK1, AP4S1, RNF220, LRFN2, KHSRP, SUSD5, SYNM, ZDHHC12, MYO1B,
LSS, JARID2, CSNK1G1, COL7A1, AK9, AP3D1, GNPAT, CDIP1, NRDC, HAPSTR1, CHSY3, SERINC5, TRPS1, EIF4E2, RAPGEF4, KIF5C, DCAF11, DPH5, SCAMP2, CHUK, SPATA6, BIRC5, CPD, STAM, SLIT3,
TBCC, RAB3C, UNC13B, UBE3B, DDX6, SMC2, TRIM5, CTDP1, UTP14A, FAT4, RHOT1, GUCY2C, TTLL1, PRPF4, IL17RD, ADAMTS14, LCORL, HSP90B1, ZBTB17, ZNF154

Decreased expression (146):
- ENDOV (endonuclease V)
- SERBP1 (SERPINE1 mRNA binding protein 1)
- CACNB3 (calcium voltage-gated channel auxiliary subunit beta 3)
- HYDIN (HYDIN axonemal central pair apparatus protein)
- NUAK2 (NUAK family kinase 2)
- MORC2 (MORC family CW-type zinc finger 2)
- TMBIM1 (transmembrane BAX inhibitor motif containing 1)
- ZSCAN1 (zinc finger and SCAN domain containing 1)
- GPD1L (glycerol-3-phosphate dehydrogenase 1 like)
- IVD (isovaleryl-CoA dehydrogenase)
- CCDC85A (coiled-coil domain containing 85A)
- SMS (spermine synthase)
- MDFI (MyoD family inhibitor)
- FBRS (fibrosin)
- OTX2 (orthodenticle homeobox 2)
- LIX1L (limb and CNS expressed 1 like)
- MSANTD4 (Myb/SANT DNA binding domain containing 4 with coiled-coils)
- YTHDF2 (YTH N6-methyladenosine RNA binding protein F2)
- MED19 (mediator complex subunit 19)
- PSMC4 (proteasome 26S subunit, ATPase 4)
- EHD4 (EH domain containing 4)
- TLCD3B (TLC domain containing 3B)
- ATP23 (ATP23 metallopeptidase and ATP synthase assembly factor homolog)
- ATP5MJ (ATP synthase membrane subunit j)
- RPL10A (ribosomal protein L10a)
- TMEM106A (transmembrane protein 106A)
- TOX2 (TOX high mobility group box family member 2)
- SSNA1 (SS nuclear autoantigen 1)
- TOP3B (DNA topoisomerase III beta)
- CATSPER4 (cation channel sperm associated 4)
- DNM1L (dynamin 1L)
- CFL1 (cofilin 1)
- CD4 (CD4 molecule)
- SDHAF3 (succinate dehydrogenase complex assembly factor 3)
- SUCLA2 (succinate-CoA ligase ADP-forming subunit beta)
- LACC1 (laccase domain multifunctional purine nucleosidase 1)
- TMEM107 (transmembrane protein 107)
- CBX3 (chromobox 3)
- CLDND1 (claudin domain containing 1)
- LMOD1 (leiomodin 1)
- VWA2 (von Willebrand factor A domain containing 2)
- MRPL10 (mitochondrial ribosomal protein L10)
- IL20RA (interleukin 20 receptor subunit alpha)
- TAC1 (tachykinin precursor 1)
- MAP10 (microtubule associated protein 10)
- GNAZ (G protein subunit alpha z)
- ADHFE1 (alcohol dehydrogenase iron containing 1)
- ZNF182 (zinc finger protein 182)
- FHIP2A (FHF complex subunit HOOK interacting protein 2A)
- SYAP1 (synapse associated protein 1)
- BANF1 (barrier to autointegration nuclear assembly factor 1)
- IKZF1 (IKAROS family zinc finger 1)
- PCP4 (Purkinje cell protein 4)
- CCDC110 (coiled-coil domain containing 110)
- CMTM1 (CKLF like MARVEL transmembrane domain containing 1)
- SLC35C1 (solute carrier family 35 member C1)
- BTBD8 (BTB domain containing 8)
- MCM2 (minichromosome maintenance complex component 2)
- PCBD2 (pterin-4 alpha-carbinolamine dehydratase 2)
- PRKRIP1 (PRKR interacting protein 1)
- KIF2A (kinesin family member 2A)
- CCDC192 (coiled-coil domain containing 192)
- PABPC1L (poly(A) binding protein cytoplasmic 1 like)
- GHITM (growth hormone inducible transmembrane protein)
- VIPR1 (vasoactive intestinal peptide receptor 1)
- PGGHG (protein-glucosylgalactosylhydroxylysine glucosidase)
- CLDN3 (claudin 3)
- MYL6B (myosin light chain 6B)
- RPS8 (ribosomal protein S8)
- ARMC5 (armadillo repeat containing 5)
- SENP7 (SUMO specific peptidase 7)
- ALG2 (ALG2 alpha-1,3/1,6-mannosyltransferase)
- RFC4 (replication factor C subunit 4)
- OIP5 (Opa interacting protein 5)
- SEPTIN4 (septin 4)
- MUC1 (mucin 1, cell surface associated)
- SNAP91 (synaptosome associated protein 91)
- PPP1R9A (protein phosphatase 1 regulatory subunit 9A)
- IL15RA (interleukin 15 receptor subunit alpha)
- HCK (HCK proto-oncogene, Src family tyrosine kinase)
- STAT2 (signal transducer and activator of transcription 2)
- VAT1 (vesicle amine transport 1)
- TLR3 (toll like receptor 3)
- TMEM253 (transmembrane protein 253)
- KLHL34 (kelch like family member 34)
- PMP22 (peripheral myelin protein 22)
- ILDR1 (immunoglobulin like domain containing receptor 1)
- MEIS1 (Meis homeobox 1)
- PCDHGC3 (protocadherin gamma subfamily C, 3)
- IL16 (interleukin 16)
- BHLHE41 (basic helix-loop-helix family member e41)
- MAP7D2 (MAP7 domain containing 2)
- SDR42E1 (short chain dehydrogenase/reductase family 42E, member 1)
- CDH15 (cadherin 15)
- AK8 (adenylate kinase 8)
- SULT2B1 (sulfotransferase family 2B member 1)
- PCDHGB7 (protocadherin gamma subfamily B, 7)
- PRODH (proline dehydrogenase 1)
- GMIP (GEM interacting protein)
- TTBK1 (tau tubulin kinase 1)
- CRYGB (crystallin gamma B)
- DNAH12 (dynein axonemal heavy chain 12)
- ZNF700 (zinc finger protein 700)
- TP53TG5 (TP53 target 5)
- TSLP (thymic stromal lymphopoietin)
- ZBED8 (zinc finger BED-type containing 8)
- NOA1 (nitric oxide associated 1)
- FGFR1 (fibroblast growth factor receptor 1)
- ATPSCKMT (ATP synthase c subunit lysine N-methyltransferase)
- ATP6V1D (ATPase H+ transporting V1 subunit D)
- SPDYA (speedy/RINGO cell cycle regulator family member A)
- ZNF701 (zinc finger protein 701)
- CDC123 (cell division cycle 123)
- RPTOR (regulatory associated protein of MTOR complex 1)
- KLHL20 (kelch like family member 20)
- SEMA7A (semaphorin 7A (JohnMiltonHagen blood group))
- YPEL4 (yippee like 4)
- HELZ2 (helicase with zinc finger 2)
- FAM186A (family with sequence similarity 186 member A)
- CCDC88B (coiled-coil and HOOK domain protein 88B)
- REC114 (REC114 meiotic recombination protein)
- SLC3A1 (solute carrier family 3 member 1)
- APC2 (APC regulator of Wnt signaling pathway 2)
- COX6B2 (cytochrome c oxidase subunit 6B2)
- CHRNA9 (cholinergic receptor nicotinic alpha 9 subunit)
- TEFM (transcription elongation factor, mitochondrial)
- RHBDL1 (rhomboid like 1)
- ZNF230 (zinc finger protein 230)
- HARBI1 (harbinger transposase derived 1)
- COMMD10 (COMM domain containing 10)
- PARD3B (par-3 family cell polarity regulator beta)
- GPRASP2 (G protein-coupled receptor associated sorting protein 2)
- MYO9B (myosin IXB)
- GALE (UDP-galactose-4-epimerase)
- EFNA1 (ephrin A1)
- DKKL1 (dickkopf like acrosomal protein 1)
- SLC5A10 (solute carrier family 5 member 10)
- BZW2 (basic leucine zipper and W2 domains 2)
- GCNT4 (glucosaminyl (N-acetyl) transferase 4)
- NKIRAS1 (NFKB inhibitor interacting Ras like 1)
- PFKM (phosphofructokinase, muscle)
- MOSPD1 (motile sperm domain containing 1)
- IRF2 (interferon regulatory factor 2)
- ACTR6 (actin related protein 6)
- HBS1L (HBS1 like translational GTPase)
- FARS2 (phenylalanyl-tRNA synthetase 2, mitochondrial)
